Organism: Homo sapiens
Source: Enrichr library LINCS L1000 Chem Pert
Set type: genes differentially expressed after treatment with a drug or compound
Resource: https://clue.io/

Up-regulated or higher (44):
- ADD3 (adducin 3)
- ADGRF5 (adhesion G protein-coupled receptor F5)
- ASRGL1 (asparaginase and isoaspartyl peptidase 1)
- BBLN (bublin coiled coil protein)
- BCAT1 (branched chain amino acid transaminase 1)
- CD200 (CD200 molecule)
- CEACAM6 (CEA cell adhesion molecule 6)
- CETN3 (centrin 3)
- CFB (complement factor B)
- CFH (complement factor H)
- CLEC11A (C-type lectin domain containing 11A)
- COL3A1 (collagen type III alpha 1 chain)
- CP (ceruloplasmin)
- CPM (carboxypeptidase M)
- CYFIP2 (cytoplasmic FMR1 interacting protein 2)
- DYNLT3 (dynein light chain Tctex-type 3)
- EIF5A (eukaryotic translation initiation factor 5A)
- G0S2 (G0/G1 switch 2)
- GPX3 (glutathione peroxidase 3)
- GULP1 (GULP PTB domain containing engulfment adaptor 1)
- GUSBP3 (GUSB pseudogene 3)
- GYG2 (glycogenin 2)
- HSD17B4 (hydroxysteroid 17-beta dehydrogenase 4)
- ISYNA1 (inositol-3-phosphate synthase 1)
- KRT18 (keratin 18)
- MAGEA3 (MAGE family member A3)
- MAGEA6 (MAGE family member A6)
- MEF2C (myocyte enhancer factor 2C)
- NDN (necdin, MAGE family member)
- NMU (neuromedin U)
- NREP (neuronal regeneration related protein)
- PECAM1 (platelet and endothelial cell adhesion molecule 1)
- PODXL (podocalyxin like)
- PRKAR2B (protein kinase cAMP-dependent type II regulatory subunit beta)
- RGS5 (regulator of G protein signaling 5)
- RHOBTB3 (Rho related BTB domain containing 3)
- SERPINE2 (serpin family E member 2)
- SNX10 (sorting nexin 10)
- STAP2 (signal transducing adaptor family member 2)
- SULT1A1 (sulfotransferase family 1A member 1)
- TFPI (tissue factor pathway inhibitor)
- TSPAN31 (tetraspanin 31)
- TSPAN7 (tetraspanin 7)
- VCAN (versican)

Down-regulated or lower (123):
- ABL1 (ABL proto-oncogene 1, non-receptor tyrosine kinase)
- ADM (adrenomedullin)
- ADO (2-aminoethanethiol dioxygenase)
- ADRB2 (adrenoceptor beta 2)
- AHNAK (AHNAK nucleoprotein)
- ATF3 (activating transcription factor 3)
- BMP2 (bone morphogenetic protein 2)
- BTG1 (BTG anti-proliferation factor 1)
- BTG2 (BTG anti-proliferation factor 2)
- CBLB (Cbl proto-oncogene B)
- CCL5 (C-C motif chemokine ligand 5)
- CCNF (cyclin F)
- CD24 (CD24 molecule)
- CD8A (CD8 subunit alpha)
- CDC25A (cell division cycle 25A)
- CDC42EP4 (CDC42 effector protein 4)
- CDCA4 (cell division cycle associated 4)
- CDKN1B (cyclin dependent kinase inhibitor 1B)
- CEBPB (CCAAT enhancer binding protein beta)
- CEBPD (CCAAT enhancer binding protein delta)
- CHIC2 (cysteine rich hydrophobic domain 2)
- CHST2 (carbohydrate sulfotransferase 2)
- CLP1 (cleavage factor polyribonucleotide kinase subunit 1)
- CTNND1 (catenin delta 1)
- CXCL1 (C-X-C motif chemokine ligand 1)
- CXCL2 (C-X-C motif chemokine ligand 2)
- CXCL3 (C-X-C motif chemokine ligand 3)
- CXCL8 (C-X-C motif chemokine ligand 8)
- DDIT4 (DNA damage inducible transcript 4)
- DNAJB1 (DnaJ heat shock protein family (Hsp40) member B1)
- DST (dystonin)
- DUSP4 (dual specificity phosphatase 4)
- DUSP5 (dual specificity phosphatase 5)
- DUSP6 (dual specificity phosphatase 6)
- EGFR (epidermal growth factor receptor)
- EHD1 (EH domain containing 1)
- EIF5 (eukaryotic translation initiation factor 5)
- EMP1 (epithelial membrane protein 1)
- ETS2 (ETS proto-oncogene 2, transcription factor)
- F3 (coagulation factor III, tissue factor)
- FASTKD5 (FASTK mitochondrial RNA regulator 5)
- FHL2 (four and a half LIM domains 2)
- FOSL1 (FOS like 1, AP-1 transcription factor subunit)
- GADD45A (growth arrest and DNA damage inducible alpha)
- GADD45B (growth arrest and DNA damage inducible beta)
- GATA3 (GATA binding protein 3)
- HES1 (hes family bHLH transcription factor 1)
- HMOX1 (heme oxygenase 1)
- HOXA5 (homeobox A5)
- ICAM1 (intercellular adhesion molecule 1)
- IER2 (immediate early response 2)
- IER3 (immediate early response 3)
- IER5 (immediate early response 5)
- JMJD6 (jumonji domain containing 6, arginine demethylase and lysine hydroxylase)
- JUN (Jun proto-oncogene, AP-1 transcription factor subunit)
- JUNB (JunB proto-oncogene, AP-1 transcription factor subunit)
- KLF10 (KLF transcription factor 10)
- KLF6 (KLF transcription factor 6)
- KLHL21 (kelch like family member 21)
- KRT14 (keratin 14)
- LDLR (low density lipoprotein receptor)
- LHFPL2 (LHFPL tetraspan subfamily member 2)
- LIF (LIF interleukin 6 family cytokine)
- LMNA (lamin A/C)
- MAFF (MAF bZIP transcription factor F)
- MAP7 (microtubule associated protein 7)
- MARCKS (myristoylated alanine rich protein kinase C substrate)
- MCL1 (MCL1 apoptosis regulator, BCL2 family member)
- MIR22HG (MIR22 host gene)
- MYC (MYC proto-oncogene, bHLH transcription factor)
- NFIL3 (nuclear factor, interleukin 3 regulated)
- NFKBIA (NFKB inhibitor alpha)
- NIBAN1 (niban apoptosis regulator 1)
- NKG7 (natural killer cell granule protein 7)
- NKX3-1 (NK3 homeobox 1)
- NOP56 (NOP56 ribonucleoprotein)
- NRIP1 (nuclear receptor interacting protein 1)
- NUP98 (nucleoporin 98 and 96 precursor)
- PDE4B (phosphodiesterase 4B)
- PDGFA (platelet derived growth factor subunit A)
- PELO (pelota mRNA surveillance and ribosome rescue factor)
- PFKFB3 (6-phosphofructo-2-kinase/fructose-2,6-biphosphatase 3)
- PHLDA1 (pleckstrin homology like domain family A member 1)
- PHLDA2 (pleckstrin homology like domain family A member 2)
- PLAU (plasminogen activator, urokinase)
- PTGER4 (prostaglandin E receptor 4)
- PTN (pleiotrophin)
- PTX3 (pentraxin 3)
- RBM15 (RNA binding motif protein 15)
- RELB (RELB proto-oncogene, NF-kB subunit)
- RGS2 (regulator of G protein signaling 2)
- RHOB (ras homolog family member B)
- RND3 (Rho family GTPase 3)
- SDC4 (syndecan 4)
- SERTAD2 (SERTA domain containing 2)
- SGK1 (serum/glucocorticoid regulated kinase 1)
- SIK1 (salt inducible kinase 1)
- SLC20A1 (solute carrier family 20 member 1)
- SLC38A1 (solute carrier family 38 member 1)
- SMAD7 (SMAD family member 7)
- SNAP25 (synaptosome associated protein 25)
- SOX4 (SRY-box transcription factor 4)
- SOX9 (SRY-box transcription factor 9)
- SPRY2 (sprouty RTK signaling antagonist 2)
- SUV39H1 (SUV39H1 histone lysine methyltransferase)
- TACSTD2 (tumor associated calcium signal transducer 2)
- TEX10 (testis expressed 10)
- TFAP2A (transcription factor AP-2 alpha)
- TFF3 (trefoil factor 3)
- TGIF1 (TGFB induced factor homeobox 1)
- THBD (thrombomodulin)
- TICAM1 (TIR domain containing adaptor molecule 1)
- TIMM9 (translocase of inner mitochondrial membrane 9)
- TIPARP (TCDD inducible poly(ADP-ribose) polymerase)
- TJP2 (tight junction protein 2)
- TNFAIP3 (TNF alpha induced protein 3)
- TUFT1 (tuftelin 1)
- VEGFA (vascular endothelial growth factor A)
- WEE1 (WEE1 G2 checkpoint kinase)
- YTHDF1 (YTH N6-methyladenosine RNA binding protein F1)
- ZFP36 (ZFP36 zinc finger CCCH-type)
- ZFP36L1 (ZFP36 like 1 zinc finger CCCH-type)
- ZFP36L2 (ZFP36 like 2 zinc finger CCCH-type)

Set: LJP006 HME1 3H-BMS-387032-0.37
